TMEM14A
Homo sapiens, CM4AI KOLF21J CRISPRi Gene Perturbation Atlas, Harmonizome

Up-regulated genes (253):
ABCC9, ABRA, ACTA2, ACTL10, ADAM18, ADGRE5, ALOX15, ALOX15B, ANGPT4, AP1AR, APOM, ARFGEF3, ASB18, ASB4, ASGR2, BICDL2, C1QL1, C21orf91, C2orf80, C3orf80, C6orf58, CACNA1F, CAMK2A, CAPN9, CARD18,
CBLN1, CCDC17, CD53, CD80, CDH10, CDHR5, CER1, CFAP65, CH25H, CHRDL2, CIITA, CIMIP2B, CLDN34, CMPK2, CNDP1, COL9A2, CPLANE2, CPSF4L, CRIP1, CRYBA1, CSAG2, CSNK2A3, CYP2A6, CYP4F8, DAPL1,
DLX4, DOK1, DUSP13B, DYNLT2, EMILIN1, ENAH, EPB41, EPCIP, EPHA5, EPX, ESR1, EXO1, F2RL3, FAM161B, FAM186A, FAM53A, FBLN7, FBXO15, FEZ2, FGF18, FGF22, FLOT1, FLT3, FNDC1, FRMPD2,
GABRB1, GABRB2, GALR3, GCNT7, GCSAM, GFRAL, GHRL, GIPC3, GK3, GPI, GPNMB, GPR12, GPR146, GPR62, GPR68, GPR75, GPR85, GPX7, GREP1, GRK7, GYPE, H2BW2, HECW1, HEPHL1, HES4,
HHIPL2, HLA-DPA1, HSPB6, IDI2, IER5L, IGFBP3, IGFL4, IL17RB, IL18BP, IL1A, IMPG1, ING3, IRAG2, ITGAL, KCNMB1, KCNN4, KIAA2012, KLF4, KLHL1, KLHL20, LAMTOR4, LANCL3, LDHD, LGALS2, LGALS4,
LHX2, LHX6, LIN37, LOC124900192, LRRC36, LRRC38, LRRC45, MAS1, MBLAC1, MC5R, MCOLN3, MCTP2, MED28, MEIS3, MFGE8, MMP3, MR1, MROH6, MS4A6E, MXD3, MYCN, MYCT1, NAA50, NAPSA, NEUROD2,
NKX2-6, NR1I3, NR4A2, ODF2L, OLIG2, OR2A12, OVOL3, P2RX3, P2RX7, PADI3, PARP10, PDS5B, PET100, PGA5, PGAM4, PIWIL1, PLA2G1B, PLN, PLS3, PLVAP, PNLIPRP1, POSTN, PPP1R14D, PRG4, PRPSAP1,
PRRT1B, PRSS3, PRSS41, PTGER1, PXT1, RAB37, RAG1, RBM24, RELN, RHCG, RNASE1, RNF17, RSPH6A, RUFY4, RWDD2B, SAMD5, SAXO4, SDR16C5, SEC22A, SELE, SH3BGRL3, SLC16A11, SLC16A8, SLC22A17, SLC26A6,
SLC26A7, SLC39A4, SMIM43, SMLR1, SMYD1, SNED1, SOX7, SPDYC, SPMAP1, SPNS2, SPOCK2, SSC5D, STX11, SULT1C4, SUSD2, SYNPO, TACR2, TCAP, TCEA3, TCEAL1, TENT5C, TERB1, TGM1, TGM4, TIMM10,
TM6SF2, TMA7B, TMED6, TMEM150B, TMEM154, TMEM179, TMEM229A, TMEM71, TMEM88, TMPRSS12, TNFSF13B, TOMM20L, TP53BP2, TRIM7, TRMT11, UCN, UGT2B4, UNC13C, VPS18, WNT16, ZC3HAV1, ZEB2, ZFP14, ZNF25, ZNF311,
ZNF70, ZNF804B, ZNF843
